Cyclosporin A_HCT15
Homo sapiens, Harmonizome dataset Tahoe Therapeutics Tahoe 100M Perturbation Atlas

Cyclosporin A perturbation in HCT15 cell line (Tahoe Therapeutics)

Set type: drug perturbation
Association: gene-drug perturbation associations by differential expression of gene following drug perturbation
Measurement: gene expression by RNA-seq

Increased expression (100):
- EEF2 (eukaryotic translation elongation factor 2)
- NDRG1 (N-myc downstream regulated 1)
- MYH9 (myosin heavy chain 9)
- P4HB (prolyl 4-hydroxylase subunit beta)
- GBE1 (1,4-alpha-glucan branching enzyme 1)
- PABPC1 (poly(A) binding protein cytoplasmic 1)
- VEGFA (vascular endothelial growth factor A)
- ERRFI1 (ERBB receptor feedback inhibitor 1)
- P4HA1 (prolyl 4-hydroxylase subunit alpha 1)
- KRT18 (keratin 18)
- PLEC (plectin)
- FAT1 (FAT atypical cadherin 1)
- KRT8 (keratin 8)
- SLC2A3 (solute carrier family 2 member 3)
- TBC1D22A (TBC1 domain family member 22A)
- LOC112694756 (uncharaterized LOC112694756)
- RPL3 (ribosomal protein L3)
- HELZ (helicase with zinc finger)
- DDIT4 (DNA damage inducible transcript 4)
- HNRNPA1 (heterogeneous nuclear ribonucleoprotein A1)
- BNIP3L (BCL2 interacting protein 3 like)
- HUWE1 (HECT, UBA and WWE domain containing E3 ubiquitin protein ligase 1)
- EGR1 (early growth response 1)
- RBPJ (recombination signal binding protein for immunoglobulin kappa J region)
- YEATS2 (YEATS domain containing 2)
- EEF1A1 (eukaryotic translation elongation factor 1 alpha 1)
- HERPUD1 (homocysteine inducible ER protein with ubiquitin like domain 1)
- NUP58 (nucleoporin 58)
- FLNB (filamin B)
- HSPA9 (heat shock protein family A (Hsp70) member 9)
- SRRM2 (serine/arginine repetitive matrix 2)
- PLOD2 (procollagen-lysine,2-oxoglutarate 5-dioxygenase 2)
- UBA6 (ubiquitin like modifier activating enzyme 6)
- PFKFB3 (6-phosphofructo-2-kinase/fructose-2,6-biphosphatase 3)
- CTBP2 (C-terminal binding protein 2)
- CSNK1A1 (casein kinase 1 alpha 1)
- SLC2A1 (solute carrier family 2 member 1)
- HIVEP2 (HIVEP zinc finger 2)
- FHIP1A (FHF complex subunit HOOK interacting protein 1A)
- BHLHE40 (basic helix-loop-helix family member e40)
- MKI67 (marker of proliferation Ki-67)
- HOXB9 (homeobox B9)
- IMMP2L (inner mitochondrial membrane peptidase subunit 2)
- SETD5 (SET domain containing 5)
- CDK19 (cyclin dependent kinase 19)
- BRD2 (bromodomain containing 2)
- HSP90B1 (heat shock protein 90 beta family member 1)
- MCL1 (MCL1 apoptosis regulator, BCL2 family member)
- APLP2 (amyloid beta precursor like protein 2)
- COPA (coat protein complex I subunit alpha)
- PRELID2 (PRELI domain containing 2)
- AGAP1 (ArfGAP with GTPase domain, ankyrin repeat and PH domain 1)
- ZNF292 (zinc finger protein 292)
- DSCAM (DS cell adhesion molecule)
- SMG1 (SMG1 nonsense mediated mRNA decay associated PI3K related kinase)
- HOOK2 (hook microtubule tethering protein 2)
- DSPP (dentin sialophosphoprotein)
- MED15 (mediator complex subunit 15)
- BBX (BBX high mobility group box domain containing)
- MACF1 (microtubule actin crosslinking factor 1)
- CANX (calnexin)
- FLNA (filamin A)
- SHB (SH2 domain containing adaptor protein B)
- KDM4C (lysine demethylase 4C)
- PKM (pyruvate kinase M1/2)
- DDX17 (DEAD-box helicase 17)
- LUC7L3 (LUC7 like 3 pre-mRNA splicing factor)
- UBR5 (ubiquitin protein ligase E3 component n-recognin 5)
- GOLGA4 (golgin A4)
- NONO (non-POU domain containing octamer binding)
- WSB1 (WD repeat and SOCS box containing 1)
- RAD23B (RAD23 nucleotide excision repair protein B)
- NUMA1 (nuclear mitotic apparatus protein 1)
- EIF4B (eukaryotic translation initiation factor 4B)
- CEP250 (centrosomal protein 250)
- SEC31A (SEC31 homolog A, COPII component)
- ANKRD11 (ankyrin repeat domain 11)
- NFAT5 (nuclear factor of activated T cells 5)
- HNRNPA2B1 (heterogeneous nuclear ribonucleoprotein A2/B1)
- WAC (WW domain containing adaptor with coiled-coil)
- SPTAN1 (spectrin alpha, non-erythrocytic 1)
- SBNO1 (strawberry notch homolog 1)
- PCBP2 (poly(rC) binding protein 2)
- PPP1R15A (protein phosphatase 1 regulatory subunit 15A)
- RNF24 (ring finger protein 24)
- BIRC6 (baculoviral IAP repeat containing 6)
- CALR (calreticulin)
- SUPT5H (SPT5 homolog, DSIF elongation factor subunit)
- KDM4B (lysine demethylase 4B)
- ARL5B (ARF like GTPase 5B)
- PDIA3 (protein disulfide isomerase family A member 3)
- SPTBN1 (spectrin beta, non-erythrocytic 1)
- KMT2C (lysine methyltransferase 2C)
- TPM3 (tropomyosin 3)
- PGK1 (phosphoglycerate kinase 1)
- RBFOX2 (RNA binding fox-1 homolog 2)
- RUNX1 (RUNX family transcription factor 1)
- PRRC2A (proline rich coiled-coil 2A)
- HPCAL1 (hippocalcin like 1)
- ESYT2 (extended synaptotagmin 2)

Decreased expression (100):
HSPA5, TPT1, AHNAK, TMSB10, RPL35A, GAPDH, RPLP1, RPS24, FTL, RPL34, SCD, RPS6, ARL6IP1, HSP90AA1, RPL4, RPLP2, CCDC47, RPS8, JMJD1C, RPS27A, COPB2, RPS20, CCND1, EIF4G3, RPL12,
RPS16, SPDYA, R3HDM1, GCC2, RPS5, RPL27A, RPL28, RTN3, RPS19, EPCAM, HMGB1, MYL12B, KPNB1, RPS25, RPL26, DNAJA1, GNL3, PNRC1, FAF1, RPL31, RPS2, RPL38, TENM3, ASH1L, CALM2,
RPL37, GPHN, PPP1R10, PNISR, RPL32, RPS28, LRRC23, S100A10, HSPD1, STAU1, KLHDC10, KDM3A, MYL12A, CDK13, MINDY2, RPL19, RSL1D1, RPS29, NFIA, UBB, BRAF, MTDH, FRMD5, PARP14, RPL14,
SLC16A1, MBD5, RPL39, UBE2I, RANBP17, ZC3H12B, TAF1D, SRSF10, TUT4, NOP58, APBB2, CXADR, RPS13, AGPAT3, IER3, SEC22A, CALM1, EVI5, SCFD2, RPS15, EREG, LMAN1, ABLIM1, RPL36, TMEM123
